Set: Genes Down-Regulated In Medulla Of 28 Week Old Atxn 1 154Q/2Q KI Mice Treated With ASO Vs Vehicle GSE114674
Species: Mus musculus
Database: Enrichr library HDSigDB Mouse 2021
Study: GSE114674
Set type: gene signatures collected for Huntington's disease research
Resource: https://www.hdinhd.org/

Genes (289):
Cul7, Cdc23, Ppl, Ercc3, Snx7, Galnt4, Dlx2, Pla2g4a, Arhgef37, Cpox, Slc35b3, Slc25a16, Dll1, Ifih1, Tacr2, Sec24d, Ccdc112, Brca1, Idh2, Gtf2a1, Cerox1, Rft1, Cpa5, Dhdh, Scrg1,
Tnfrsf13c, Satb2, Ggt6, Hoxd10, Tmem182, Cdkn1a, Chp2, Jmjd7, Slc2a9, Sh3bgrl, Rbbp8, Lpin3, Zkscan2, Cd82, Hfm1, Tgif2, Mblac2, Hyi, Parpbp, Fezf2, Mx2, Apod, Zfas1, Zfp64, Ddx17,
Vps37b, Nfyb, Aim2, Efhc2, Acot1, Dph7, Bmi1, Tmc3, Pax3, Usp18, Dera, Anxa5, Tekt2, Syne3, Herc6, Parp4, Ccnd2, Chdh, Nckap5, Creb3l4, Ufd1, Dusp3, Tmprss5, Trim56, Snhg18,
Afap1, Mif4gd, Phactr4, Rxrg, Elovl2, Nudt6, Firre, Tln1, Zfp28, Rag1, Greb1, Cldn7, Qsox2, Bbs2, Axin1, Acy3, Nudt13, Trim25, Dhtkd1, Fgfr4, Hoxb9, Arsb, Fah, Chchd7, Aplp2,
Ip6k2, Snd1, Fkbp14, Anp32e, Riox2, Gbp11, Srd5a3, Egf, Usp11, Dcaf15, Rcor3, Ada, Sack1b, Btg3, Gpc5, Stxbp2, Adprm, Clspn, Prpf6, Cobll1, Ddb1, Qsox1, Il17b, Hoxa1, Slc75a1,
Il12rb1, Otud7b, Polr2a, Ints2, Icam4, Hoxa7, Spata13, Mybl1, Tspan15, Prr14, Gca, Sertad2, Iffo1, Meiosin, Lix1l, Prkn, Cyb5r2, Riok1, Tfdp2, Tmc6, Gpr50, Rbm11, Stim1, E2f2, Xpa,
Tead3, Sirt1, Atp11a, Ints6l, Snx22, Il17rb, Limd1, Sfmbt2, Trim7, Cbx4, Fzd5, S100a9, Stat6, Sft2d2, Naaladl2, Tet2, Vps11, Rest, Lin28b, Spag6l, Hfe, Nox4, Barx1, Magel2, Atxn1,
Zmpste24, Calca, Decr1, Nfya, Col9a2, Csrnp1, Poc1a, Psme1, Rnf43, Xirp1, Lgals6, Rabep2, Fam219b, Lta4h, Afm, Creb3l2, Gnb4, Sh3glb1, Srpx, Nmi, Sgpp1, Zbtb1, Myh3, Rnf114, Cd46,
Zkscan7, Slc34a3, Cd2ap, Vps51, Atl3, Spin4, Slc45a3, Ist1, Ippk, Cirbp, Parp12, Klhl35, Rbm3, Sox8, Hip1r, Cbx8, Carhsp1, Vmac, Pld6, Cyth1, Psat1, Ppp1r1c, Anapc5, Wnt3, Dlx1,
Armcx5, Fubp3, Trap1, Slc1a7, Sgcb, Diaph2, Prob1, Arhgap18, Itk, Cenpe, Irak1, Cpne3, Nfe2l3, Eif2ak2, Ccdc122, Crybb3, Lctl, Abcc1, Spg7, Plpp2, Nqo1, Gabrr2, Ahrr, Ifit1bl1, Ddx60,
Pmaip1, Kctd14, Rfc3, Ssbp1, Faah, Tcf12, Hnmt, Sun1, Thsd1, Mfsd2b, Ndufaf6, Sack1f, Cnot10, Pcdh15, Scap, Smoc1, Ankrd13a, Cdkn1c, Cldn14, Fnbp4, Stom, Tcfl5, P2rx4, Aass, Cenpo,
Eda2r, Pmm2, Galnt10, Slc67a1, Acadm, Hoxd9, Srsf5, Gm773, Scg5, Mphosph6, Lad1, Aldh3b1, Thbs3, Mtfr2
